Rna-Seq Testis Transcripts Trf2 GSE79602 1
Mus musculus, Enrichr library RNAseq Automatic GEO Signatures Mouse

Study: GSE79602
Set type: genes differentially expressed between conditions of a GEO RNA-seq study

Up-regulated or higher (250):
2310022B05Rik, 2610005L07Rik, 4930447C04Rik, 6820431F20Rik, Aard, Abat, Abca2, Abca7, Abcc5, AC152063.15, Acp7, Adamts12, Adtrp, Aff1, Ahcyl, Ahnak, AI314180, Amd1, Amh, Ap1s2, Apaf1, Arl6ip1, Atl3, Atp8a1, Atrx,
B4galt1, C1qtnf7, C1rb, Cad, Camk2d, Ccng1, Cd200, Cd9, Cdc14b, Cdo1, Cenpp, Chst10, Ckap5, Coch, Col18a1, Col4a2, Col4a6, Colgalt1, Csad, Csgalnact2, Ctnnal1, Ctnnb1, Cttnbp2, Cxcl12, Cyp27a1,
Daam2, Dazl, Ddx31, Ddx3x, Deptor, Eaf1, Egfr, Eif4b, Eno3, Ern1, Etfa, Evi5, Exoc4, Fam120c, Fmo1, Fthl17-ps3, G3bp1, Gatm, Gfpt2, Gm10275, Gm10557, Gm15500, Gm21092, Gm21769, Gm21811,
Gm6483, Gm9742, Gpkow, Greb1l, Gsn, Gtpbp1, Gvin4, H1f0, H1f2, H1f3, H2ac1, H2ac15, H2bc15, H2bc7, H2bc8, H3c3, H3c7, H4c4, H4c8, Hnrnpdl, Hoxd3, Hs2st1, Hspa1b, Htra3, Igfbp6,
Igsf10, Iigp1, Il31ra, Il6st, Impdh2, Ints6l, Irgm1, Irgm2, Itga6, Itpr1, Itsn1, Jak2, Kctd12, Klf3, Klhdc1, Klhl26, Luc7l3, Mapk14, Mef2a, Melk, Mettl8, Mical3, Mims1, Mmd, Mme,
Mpeg1, Msn, mt-Nd1, Psap, Mthfd1l, Mthfd2, Myzap, Nabp1, Nbeal2, Ndn, Neto2, Nfic, Nfx1, Nisch, Nynrin, Oat, P4hb, Pard3b, Pcmtd1, Pcyox1, Pdgfc, Pdgfra, Pdxk, Peg3, Phf20,
Piezo1, Pkn1, Plaa, Plekhb2, Plpp3, Plxdc2, Plxnb2, Polr1b, Potefam3a, Ppp1r3c, Prdx1, Prdx3, Prmt1, Psmb9, Rab7b, Rabggtb, Rack1, Rad51ap2, Rad54b, Rad9b, Rarres1, Rasl12, Rgl2, Rhob, Rims4,
Rnmt, Rock2, Rpl10, Rpl10a, Rpl13a, Rpl14, Rpl22, Rpl23, Rpl23a, Rpl28, Rpl5-ps2, Rpl7, Rpl8, Rps10, Rps12-ps3, Rps16, Rps18, Rps19, Rps2-ps10, Rps3, Rps3a1, Rps3a2, Rps3a3, Rps8, Rpsa,
Rpsa-ps10, Rrm2b, Spp1, Sh3pxd2a, Slc16a2, Slc22a8, Slc2a12, Slc37a2, Slc3a2, Smad5, Smarca1, Snd1, Snx18, Snx30, Sparcl1, Srsf6, Sycp1, Sycp3, Szt2, Tbc1d2b, Tbc1d4, Tcp11l2, Tent5a, Tex19.1, Tfrc,
Tgfbi, Tgfbr3, Tgtp2, Thra, Timp2, Tmem260, Tmem86a, Tnrc6b, Top2b, Tpk1, Traf2, Tshz2, Txlng, Txn1, Ucp2, Uty, Vim, Vwa5a, Wnt6, Ywhag, Zfp275, Zfp36l2, Zfp568, Zfp618, Zim1

Down-regulated or lower (250):
0610009L18Rik, 1700006A11Rik, 1700010I14Rik, 1700029F12Rik, 1700067P10Rik, 4930465K10Rik, 4930562C15Rik, 4933414I15Rik, A530064D06RIK, Aars2, Adam11, Adam1b, Adam2, Adam26a, Adcy10, Adrb1, Agtr1a, Ak9, Amdhd2, Ankrd27, Ankrd60, Ankrd68, Arfgap2, Arfgap3, Arl4a,
Arl6ip4, Atxn1l, Aurkc, Bbs1, BC030867, Bcl2l12, Bcl7b, Bms1, Cacna1h, Cadm2, Calm3, Camsap1, Catsperz, Cby2, Cc2d2b, Ccdc110, Ccdc121rt3, Ccdc171, Ccdc81, Ccdc92, Cchcr1, Cdc42ep3, Cdkn2c, Cenpn, Cep164,
Cep95, Cfap157, Cfap184, Cfap70, Chdh, Chl1, Chrac1, CK137956, Clhc1, Cog1, Cpsf2, Crybg3, Cstf1, D16Ertd472e, Dapp1, Ddx20, Deup1, Dixdc1, Dnajc27, Dok7, Dpep3, Dynlt1a, Dynlt2a2, Dyrk3, Edc4,
Efcab3, Egflam, Elf2, Epha10, Erlin1, Fam177a2, Fam184a, Fbn2, Fbxo36, Fcgr3, Fcrla, Flywch1, Gfra4, Gga1, Git1, Glipr1l1, Gm10406, Gm10413, Gm10762, Gm16425, Gm19026, Gm20852, Gm3012, Gm6185, Gm7694,
Gpd2, Gstm5, Gtf2ird1, Gtf2ird2, Heatr4, Hoxa4, Ino80c, Inpp5e, Jkampl, Katnal1, Kcng4, Kcnmb4, Kctd19, Krt88, Larp1b, Lkaaear1, Lrrc49, Macroh2a3, Marchf11, Matcap2, Med24, Mif4gd, Miip, Mllt10, Mllt11,
Mok, Mospd4, Mpi, Mrpl54, Msl3l2, Nasp, Ndufaf3, Nipsnap3a, Nkiras2, Nme6, Nr6a1, Nt5m, Nup188, Nup205, Nxt1, Odf1, Odf2, Ovol2, Pcnx1, Pde4dip, Pgp, Phf2, Pik3cd, Pink1, Plekhm2,
Plxna2, Pmfbp1, Poc1b, Pom121l12, Pomt1, Potefam1, Pou5f2, Ppa2, Ptcd1, Pwwp3a, Rai14, Ralgds, Rfx2, Rfx8, Rhobtb1, Rimbp3, Rnf126, Rnf139, Rnf40, Rsph3a, Rtel1, Ruvbl2, Rwdd2a, Sertad2, Sfmbt2,
Sh2d7, Shcbp1l, Slc1a2, Slc22a15, Slc26a8, Slc2a8, Slc34a2, Slc39a3, Smarca2, Smco2, Snrnp35, Sofu1, Spag8, Speer1a, Speer1g, Speer1h, Speer1n, Spef1, Spesp1, Spmip5, Sppl2b, Stk10, Supt20, Svop, Taf6,
Tbpl1, Tcfl5, Tcte2, Tdrd6, Tent5b, Tex261, Thsd7b, Tmem127, Tmem39b, Tomm20l, Toporsl, Tpgs2, Tprn, Trim13, Trim24, Trpd52l3, Tspan13, Tssk1, Ttc23, Ttc5, Ttc6, Ttll1, Ttll11, Tut1, Txnl4b,
Txnrd3, Usp2, Vamp5, Vav2, Vdac2, Vmn2r68, Wbp11, Wdr20rt, Wdr48, Xkr8, Ybx2, Ybx3, Yeats4, Yju2b, Zbtb42, Zbtb5, Zfp574, Zfp646, Zfp672, Zfp748, Zfp91, Zfp998, Zik1, Zkscan17, Zswim2
